Organism: Mus musculus
Source: Enrichr library HDSigDB Mouse 2021
Set type: gene signatures collected for Huntington's disease research
Resource: https://www.hdinhd.org/

Genes (95):
- F10 (coagulation factor X)
- Dao (D-amino acid oxidase)
- Rin2 (Ras and Rab interactor 2)
- Iglon5 (IgLON family member 5)
- Pabpn1 (poly(A) binding protein, nuclear 1)
- Rala (Ras like proto-oncogene A)
- Mthfd2 (methylenetetrahydrofolate dehydrogenase (NAD+ dependent), methenyltetrahydrofolate cyclohydrolase)
- Rsph1 (radial spoke head 1 homolog (Chlamydomonas))
- Apaf1 (apoptotic peptidase activating factor 1)
- Mapk10 (mitogen-activated protein kinase 10)
- Capn9 (calpain 9)
- Tdg (thymine DNA glycosylase)
- Dipk2a (divergent protein kinase domain 2A)
- Slc3a1 (solute carrier family 3, member 1)
- Psat1 (phosphoserine aminotransferase 1)
- Epc2 (enhancer of polycomb homolog 2)
- Dscam (DS cell adhesion molecule)
- Sema5b (sema domain, seven thrombospondin repeats (type 1 and type 1-like), transmembrane domain (TM) and short cytoplasmic domain, (semaphorin) 5B)
- Rrad (Ras-related associated with diabetes)
- Kcnk18 (potassium channel, subfamily K, member 18)
- Sema5a (sema domain, seven thrombospondin repeats (type 1 and type 1-like), transmembrane domain (TM) and short cytoplasmic domain, (semaphorin) 5A)
- Jagn1 (jagunal vesicle mediated transporter 1)
- Srek1 (splicing regulatory glutamine/lysine-rich protein 1)
- Slc25a35 (solute carrier family 25, member 35)
- Slc35d2 (solute carrier family 35, member D2)
- Egfl7 (EGF-like domain 7)
- Picalm (phosphatidylinositol binding clathrin assembly protein)
- Ctrb1 (chymotrypsinogen B1)
- Dscaml1 (DS cell adhesion molecule like 1)
- Ralb (Ras like proto-oncogene B)
- Arsb (arylsulfatase B)
- Mapk9 (mitogen-activated protein kinase 9)
- Arsi (arylsulfatase i)
- Ctr9 (CTR9 homolog, Paf1/RNA polymerase II complex component)
- Abat (4-aminobutyrate aminotransferase)
- Pip5k1a (phosphatidylinositol-4-phosphate 5-kinase, type 1 alpha)
- Coq4 (coenzyme Q4)
- Fzd2 (frizzled class receptor 2)
- H2ac21 (H2A clustered histone 21)
- Fhod1 (formin homology 2 domain containing 1)
- Celf6 (CUGBP, Elav-like family member 6)
- Tbxas1 (thromboxane A synthase 1, platelet)
- Fzd7 (frizzled class receptor 7)
- Aptx (aprataxin)
- Gtf2a2 (general transcription factor II A, 2)
- Ift56 (intraflagellar transport 56)
- Arsj (arylsulfatase J)
- Mthfd2l (methylenetetrahydrofolate dehydrogenase (NADP+ dependent) 2-like)
- Gcdh (glutaryl-Coenzyme A dehydrogenase)
- Opcml (opioid binding protein/cell adhesion molecule-like)
- Srsf11 (serine and arginine-rich splicing factor 11)
- Dhrs11 (dehydrogenase/reductase 11)
- Dgkz (diacylglycerol kinase zeta)
- Hgd (homogentisate 1, 2-dioxygenase)
- Morn5 (MORN repeat containing 5)
- Ampd2 (adenosine monophosphate deaminase 2)
- Abcg2 (ATP binding cassette subfamily G member 2 (Junior blood group))
- Sord (sorbitol dehydrogenase)
- Lsamp (limbic system-associated membrane protein)
- Hpgd (hydroxyprostaglandin dehydrogenase 15 (NAD))
- Hpd (4-hydroxyphenylpyruvic acid dioxygenase)
- Rap1gap2 (RAP1 GTPase activating protein 2)
- Epc1 (enhancer of polycomb homolog 1)
- Mapk8 (mitogen-activated protein kinase 8)
- Gldc (glycine decarboxylase)
- Add2 (adducin 2)
- Add3 (adducin 3)
- Ciao1 (cytosolic iron-sulfur protein assembly 1)
- Rem1 (rad and gem related GTP binding protein 1)
- Celf5 (CUGBP, Elav-like family member 5)
- Slc18a2 (solute carrier family 18 (vesicular monoamine), member 2)
- Alpl (alkaline phosphatase, liver/bone/kidney)
- Slc18a1 (solute carrier family 18 (vesicular monoamine), member 1)
- Sars2 (seryl-aminoacyl-tRNA synthetase 2)
- Gnpnat1 (glucosamine-phosphate N-acetyltransferase 1)
- Nup210l (nucleoporin 210-like)
- Pfdn2 (prefoldin 2)
- Srsf7 (serine and arginine-rich splicing factor 7)
- Abcc4 (ATP-binding cassette, sub-family C member 4)
- Cyp27a1 (cytochrome P450, family 27, subfamily a, polypeptide 1)
- Ntm (neurotrimin)
- Zdhhc6 (zinc finger, DHHC domain containing 6)
- Nup210 (nucleoporin 210)
- Snap91 (synaptosomal-associated protein 91)
- Fzd1 (frizzled class receptor 1)
- Ggact (gamma-glutamylamine cyclotransferase)
- Slc25a34 (solute carrier family 25, member 34)
- Cln3 (CLN3 lysosomal/endosomal transmembrane protein, battenin)
- Slc35d1 (solute carrier family 35 (UDP-glucuronic acid/UDP-N-acetylgalactosamine dual transporter), member D1)
- Add1 (adducin 1)
- Dgki (diacylglycerol kinase, iota)
- Gen1 (GEN1, Holliday junction 5' flap endonuclease)
- Ddo (D-aspartate oxidase)
- Sarm1 (sterile alpha and HEAT/Armadillo motif containing 1)
- Srsf3 (serine and arginine-rich splicing factor 3)

Gene list: Genes Up-Regulated In Expression In Drosophila S1 Line Encoding Toxic Repeat-Containing dsRNA GSE42910
Study: GSE42910
